# CPC005 HA1E 24H-homatropine hydrobromide (r,s)-10.0

Organism: Homo sapiens
Source: Enrichr library LINCS L1000 Chem Pert
Set type: genes differentially expressed after treatment with a drug or compound
Resource: https://clue.io/

Up-regulated or higher (52):
- CTNNAL1 (catenin alpha like 1)
- IGFBP1 (insulin like growth factor binding protein 1)
- TRAM2 (translocation associated membrane protein 2)
- APMAP (adipocyte plasma membrane associated protein)
- MAPRE3 (microtubule associated protein RP/EB family member 3)
- FAH (fumarylacetoacetate hydrolase)
- COPS8 (COP9 signalosome subunit 8)
- AAGAB (alpha and gamma adaptin binding protein)
- IVD (isovaleryl-CoA dehydrogenase)
- KRT31 (keratin 31)
- IL17RC (interleukin 17 receptor C)
- ITGA4 (integrin subunit alpha 4)
- DCSTAMP (dendrocyte expressed seven transmembrane protein)
- PRPF18 (pre-mRNA processing factor 18)
- MOG (myelin oligodendrocyte glycoprotein)
- IFNW1 (interferon omega 1)
- ITGB1BP1 (integrin subunit beta 1 binding protein 1)
- RENBP (renin binding protein)
- RAD50 (RAD50 double strand break repair protein)
- KLHL26 (kelch like family member 26)
- TJAP1 (tight junction associated protein 1)
- HSPG2 (heparan sulfate proteoglycan 2)
- CASP1 (caspase 1)
- MAP7 (microtubule associated protein 7)
- CRYGC (crystallin gamma C)
- DYNLT3 (dynein light chain Tctex-type 3)
- DECR2 (2,4-dienoyl-CoA reductase 2)
- NTRK2 (neurotrophic receptor tyrosine kinase 2)
- CXCR4 (C-X-C motif chemokine receptor 4)
- IDUA (alpha-L-iduronidase)
- ATRX (ATRX chromatin remodeler)
- DTX2 (deltex E3 ubiquitin ligase 2)
- BICD2 (BICD cargo adaptor 2)
- KAZALD1 (Kazal type serine peptidase inhibitor domain 1)
- BCKDHB (branched chain keto acid dehydrogenase E1 subunit beta)
- HTR3A (5-hydroxytryptamine receptor 3A)
- CLN3 (CLN3 lysosomal/endosomal transmembrane protein, battenin)
- ZNF492 (zinc finger protein 492)
- PLCE1 (phospholipase C epsilon 1)
- HUNK (hormonally up-regulated Neu-associated kinase)
- ATP6V0A1 (ATPase H+ transporting V0 subunit a1)
- TADA3 (transcriptional adaptor 3)
- GCLC (glutamate-cysteine ligase catalytic subunit)
- TAF1A (TATA-box binding protein associated factor, RNA polymerase I subunit A)
- JPT2 (Jupiter microtubule associated homolog 2)
- PIH1D1 (PIH1 domain containing 1)
- TAPBPL (TAP binding protein like)
- EBLN2 (endogenous Bornavirus like nucleoprotein 2)
- EIF2B3 (eukaryotic translation initiation factor 2B subunit gamma)
- CRYGB (crystallin gamma B)
- SYNRG (synergin gamma)
- BIN3 (bridging integrator 3)

Down-regulated or lower (28):
- CENPM (centromere protein M)
- GATA3 (GATA binding protein 3)
- BABAM2 (BRISC and BRCA1 A complex member 2)
- TOP2A (DNA topoisomerase II alpha)
- CCNH (cyclin H)
- NSG1 (neuronal vesicle trafficking associated 1)
- PPIL2 (peptidylprolyl isomerase like 2)
- COLGALT2 (collagen beta(1-O)galactosyltransferase 2)
- ELAVL4 (ELAV like RNA binding protein 4)
- KXD1 (KxDL motif containing 1)
- DOP1A (DOP1 leucine zipper like protein A)
- CELF2 (CUGBP Elav-like family member 2)
- CEP135 (centrosomal protein 135)
- AICDA (activation induced cytidine deaminase)
- DYNLL1 (dynein light chain LC8-type 1)
- DLEC1 (DLEC1 cilia and flagella associated protein)
- HCG4 (HLA complex group 4)
- ZNF148 (zinc finger protein 148)
- AP3S2 (adaptor related protein complex 3 subunit sigma 2)
- NTRK2 (neurotrophic receptor tyrosine kinase 2)
- CEACAM1 (CEA cell adhesion molecule 1)
- CIB2 (calcium and integrin binding family member 2)
- DUSP10 (dual specificity phosphatase 10)
- ARRB2 (arrestin beta 2)
- MAPKBP1 (mitogen-activated protein kinase binding protein 1)
- DMAC2 (distal membrane arm assembly component 2)
- FZD1 (frizzled class receptor 1)
- ATF4 (activating transcription factor 4)
